Gene list: PYCARD
Organism: Homo sapiens
Source: Harmonizome dataset LINCS L1000 CMAP CRISPR Knockout Consensus Signatures
Set type: gene perturbation
Association: gene-gene associations by differential expression of gene A following perturbation of gene B
Measurement: gene expression by L1000 assay
PYD and CARD domain containing. This gene encodes an adaptor protein that is composed of two protein-protein interaction domains: a N-terminal PYRIN-PAAD-DAPIN domain (PYD) and a C-terminal caspase-recruitment domain (CARD). The PYD and CARD domains are members of the six-helix bundle death domain-fold superfamily that mediates assembly of large signaling complexes in the inflammatory and apoptotic signaling pathways via the activation of caspase. In normal cells, this protein is localized to the cytoplasm; however, in cells undergoing apoptosis, it forms ball-like aggregates near the nuclear periphery. Two transcript variants encoding different isoforms have been found for this gene. [provided by RefSeq, Jul 2008] (NCBI Entrez Gene Database, 29108)
Link: https://ncbi.nlm.nih.gov/gene/29108

Increased expression (249):
GNAS, SPRED2, DKK1, AREG, COPS7A, CD59, TNFRSF10B, RFTN1, SMURF2, WIF1, ZMAT3, IFI27, CXCL13, XPO7, KRT14, KRT5, KRT7, PFN2, SERPINA1, SNX11, GPR137B, MAGEA3, CADM1, PKM, AKR1C2,
EFHD1, AQP1, TGFBI, DCBLD2, SLC20A1, TSLIG3A, A2M, STAT3, IGSF3, GADD45A, CXCL14, COCH, RELB, CA12, SFN, SFTPB, ELF5, RPS4Y1, AIM2, AKR1C1, GPNMB, G6PD, HSPH1, DYNLL1, KRT17,
LAMC2, ITPKB, KRT6A, MIR22HG, DST, LMNA, TSPAN4, GLS, HTRA1, SIK1, TLK2, TNC, SLC2A1, NEBL, ITGB4, S100A2, SERPINE2, CDKN1A, BCL2A1, SPIB, ANPEP, SFTPA2, FGF1, ANGPT1, ITGA3,
SDC4, EIF1AY, SWAP70, SPATS2L, QPCT, RRAGD, FUCA1, GPRC5A, MLF2, CTSH, TYRP1, SERPINA3, CTSD, HOPX, VCAM1, FABP7, KDM5D, MT1E, NIBAN1, PLXNA1, PHLDA2, MT1G, IL6R, LITAF, DRAM1,
TNFAIP3, SELENOP, FOXG1, MS4A1, HMOX1, RBPJ, MET, MBOAT7, CAPRIN2, ITGAV, PCOLCE2, CSRP1, SOCS2, CLTB, LOXL1, BTG3, CNOT4, LOXL2, CORO2B, TUBB2A, GSDME, ALDH8A1, SLC6A14, POSTN, PHLDA1,
CRABP1, CXCL8, IDS, PTP4A1, ZNF91, FTH1, LBH, PTK2B, IFI44L, MT1X, PDGFC, KCNJ15, MAF, NEAT1, PTHLH, KRT6B, SPINK2, SP100, IGFBP5, DSP, SFXN3, YBX1, FNDC3B, TXLNA, TENT5A,
CCDC47, APOC2, EPS8, AKR1B10, PNMA2, LMO3, MICAL2, FLT3, ENO2, GCLC, GABARAPL1, TNFRSF12A, CCL20, BAMBI, ALOX15B, MVP, TGFBR3, PRNP, LMO2, IL2RB, PTPRO, SEC14L1, ZNF512B, SFTPD, TAPBP,
DRC9, SMARCA2, SOX10, SEL1L3, PRAME, WNK1, TIMM22, CTSB, HACD1, ALCAM, TEX261, MT1HL1, FN1, NPEPL1, RNF167, GEM, MOXD1, AFP, TUBB2B, BCL3, AHCYL2, MCOLN1, DNAJB2, HK1, PTK2,
KCNJ16, MBNL2, CHGB, COL4A5, RGS1, DNMBP, LTBP2, LPP, KRT81, AK4, SERPIND1, CCL18, SRPX, SLCO2B1, SPRY4, ARG1, IFIT2, SYT11, HECTD3, NFAT5, TGFA, HMBOX1, SAT1, ABCB1, FKBP1A,
ACTN4, RASGRP3, IER5, FMO1, TTC3, MT2A, SLC47A1, ALOX5AP, PSME3, TNS3, KCNN4, MIA, STK17A, LGALS3BP, MX1, PSME4, SATB2, GPI, MT1H, PPME1, AMIGO2, DVL3, FOSB, NOTCH1

Decreased expression (249):
TMSB15A, CASP10, HOXC6, WDR7, LGALS13, PAN2, METRN, CFD, SCGB2A1, TNNT1, PRDX2, NELL2, GAS1, DCN, PLK1, CHAC1, PLA2G2A, NID2, KIF20A, ADD3, BHLHE41, ZFPM2, SPC25, SPON1, MMP3,
PDLIM3, TFF1, KLK8, NTS, SFRP4, OIP5, DLGAP5, MECOM, CLEC11A, NMU, STEAP1, LUM, H1-10, ADIPOQ, PRKAR2B, MAP7, CLEC2B, SCGB1D2, LCN2, LEF1, LSM5, IMPA2, NHERF1, ESR1, TAGLN,
AEBP1, TMPRSS4, CRIP1, TSPAN12, S100A9, SLC38A2, ARID4A, CDKN1C, MYRF, COL10A1, DES, NDC80, NDN, HSD11B1, RESF1, SERPINB9, INSIG1, EFNA1, BST2, LRRC15, PYCARD, ECM2, NEFH, MB, SLPI,
NLGN4X, GOLM1, DNTT, ASRGL1, PBX1, RARRES2, FIS1, SOX17, PSRC1, TFF3, TADA2A, ALDH1A1, PITX1, GALNT6, PDGFRL, COMP, NPTX2, PKP2, STON1, E2F8, XK, ESRP1, C7, NEK2, SLC4A4,
CLGN, DLD, LACTB2, CA2, FBLN1, CILP, SNCA, NSG1, POLE2, KRCC1, SSBP2, ACTC1, LYZ, DOCK9, EEF1A2, TFDP1, TMEM126B, MAP3K5, GIMAP4, CEACAM5, TBC1D9, CYBB, CSGALNACT1, BUB1, PLN,
PIMREG, ARG2, COX7A1, HOXB6, RARRES1, PBK, CCR2, CDS1, IL15, GRK5, GREM1, BANK1, FA2H, PDGFRA, SPA17, ESPL1, MSANTD2, CCNB2, AKAP12, SERINC5, ACTA1, ACYP1, ELOVL6, MYH2, PAK1,
MID1IP1, OSR2, LOX, ZDHHC11, TTN, COXFA4L2, GRAMD1C, MNDA, CDKN2C, RAPGEF5, WNT4, ZDHHC13, HADHA, AZGP1, COMMD10, ACP3, CASP1, CPB1, CARHSP1, PCSK5, SLC16A5, BIRC5, CNPY2, ITGA4, SMC1A,
LAMA4, CRABP2, PLIN1, CDCA3, THAP9-AS1, RNASEH2A, PSAT1, HBB, C17orf75, FABP4, CD320, GIMAP6, COL3A1, MUC4, PXDN, MMP10, PDE10A, TERF1, KIF22, NVL, G0S2, SST, ELANE, TMEM106C, NR4A2,
THYN1, EVI2A, COL1A2, RUFY3, HEBP2, TCEAL9, DACH1, PTGES3, NEIL3, TXNL1, REEP1, DIXDC1, CA3, EPS8L1, CALD1, MYB, PIR, CEBPA, CKS1B, CD40, SCUBE2, ZNF423, NUSAP1, TTK, COL14A1,
OLFM4, ETFDH, PAFAH1B3, REC8, AGR2, CDC25C, PRIM1, MRPL16, ELF3, RNF138, RAB25, AURKB, DDR2, FBXO21, MMD, IFITM1, CPE, FZD6, GCHFR, KLHL41, GPX4, NDUFS7, NECTIN3, GIN1
